Organism: Homo sapiens
Source: Enrichr library LINCS L1000 Chem Pert
Set type: genes differentially expressed after treatment with a drug or compound
Resource: https://clue.io/

Up-regulated or higher (30):
HS2ST1, GADD45A, CDKN2A, CREBBP, GOLGA1, ATAD2, ZNF586, APOE, EN1, HTR5A, PLS1, C11orf71, CHMP6, CA5BP1, TBC1D1, NPY, EN2, PCK2, ARHGAP33, AMDHD2, ADH5, NPM1, ANKMY1, LAP3, ARHGAP35,
NOTCH1, ATP6V0E1, TMEM97, PTPRC, ARHGAP11A

Down-regulated or lower (23):
- ASB9 (ankyrin repeat and SOCS box containing 9)
- ASGR1 (asialoglycoprotein receptor 1)
- ASPN (asporin)
- ATOX1 (antioxidant 1 copper chaperone)
- ATRX (ATRX chromatin remodeler)
- CAPNS1 (calpain small subunit 1)
- CAPRIN1 (cell cycle associated protein 1)
- COLGALT2 (collagen beta(1-O)galactosyltransferase 2)
- CTNND1 (catenin delta 1)
- DCAF11 (DDB1 and CUL4 associated factor 11)
- EPS8L2 (EPS8 signaling adaptor L2)
- GPR161 (G protein-coupled receptor 161)
- GZMB (granzyme B)
- HNRNPH2 (heterogeneous nuclear ribonucleoprotein H2)
- HNRNPH3 (heterogeneous nuclear ribonucleoprotein H3)
- ILRUN (inflammation and lipid regulator with UBA-like and NBR1-like domains)
- LRP10 (LDL receptor related protein 10)
- MYL9 (myosin light chain 9)
- NUP133 (nucleoporin 133)
- OXCT1 (3-oxoacid CoA-transferase 1)
- RECK (reversion inducing cysteine rich protein with kazal motifs)
- RFX5 (regulatory factor X5)
- TUBB6 (tubulin beta 6 class V)

Set: CPC003 VCAP 6H-scriptaid-10.0
